Organism: Homo sapiens
Source: BioGRID ORCS
Library: Avana (CRISPRn, knockout, Cas9)
Format: Pool, negative selection
Genes scored: 17670
Analysis: CERES
Hit criterion: Score.2 (FDR) < 0.05
Study: Meyers RM (2017), PMID 29083409

Hits (1752):
TBC1D3C RNGTT MED11 SNRPD1 SF3A1 RFC3 RPL23 RPS20 RPL8 CDC45 EIF3A PELP1 WEE1 SS18L2 EEF2 PSMB3 GINS2 CDC16 RPP21 DBR1 SNRPA1 RAN RRM2 AIRIM PRPF19
BUB3 ATP6V0C PSMD14 ATP6V1B2 CDC123 RUVBL1 ATP6V1F SNRNP200 PPWD1 CIAO3 FARSB PSMA6 RPS11 TRMT112 DDB1 PSMD7 CDC23 RNPC3 CCT3 CLNS1A POLR3K PSMB4 PAFAH1B1 PSMB6 CDK7
KPNB1 WDR43 MMS22L SNRPB POLR2L POLR2J EIF2S1 SRSF7 SYS1 PCNA CENPW SF3B4 YARS1 ANAPC11 AURKB UTP4 ANKLE2 PSMA3 MYC RPL9 PSMD6 CDK1 RAE1 PRPF8 SNRPF
CDC20 TBC1D3H NIP7 AARS1 RPL37 MASTL TUBB CDC27 RPS29 HNRNPK KIF11 CDC7 WDR82 DTL KARS1 RPL4 PLK1 SNRPE WDR18 UTP15 PSMA1 GUK1 SUPT5H DONSON POLR3A
ATP6V1A MDN1 PHF5A PRPF31 POLR2E ALG2 ZPR1 SARS1 CDCA8 RUVBL2 ETF1 RPL12 RBM25 EIF3CL TXNL4A CCT4 SF3A2 RPL37A VPS25 NOP56 POLR2A RPA1 GINS1 TMED7 PSMG4
XRCC6 DPAGT1 DDX55 SF1 PRELID1 RABGGTB NCBP2 POLR3H LRR1 PUF60 NOP58 ALG11 DYNLRB1 SNAPC1 PSMA4 HAUS1 CHAF1B CDK9 LUC7L3 RACK1 NCAPG SNRPD2 POLR2C RFC2 RPL10A
AFG2B PSMB5 SDE2 DDX56 RPS15A SF3B5 GPN1 LYRM4 COPG1 MED30 WDR74 VCP TIMELESS SNAPC5 PRIM1 ELP6 NUDT21 ELP5 TINF2 SFPQ RSL24D1 COPA YRDC SNW1 CPSF4
POLR1A DHX33 SOD1 RPL14 POLD3 TXN EIF3E PSMA2 RABGGTA RPS16 PDCD2 POLR2D COPB1 TSR1 PSMA5 QARS1 INTS9 DAD1 GPS1 RBM22 SMU1 RPS19 XRN2 MAK16 METTL16
CKAP5 DHX37 SRSF2 RPL5 UBR4 SBDS POLR2B XPO1 MCM5 PDRG1 SF3B3 RPL18 TCP1 SNAPC3 PRPF38A SSRP1 NEDD8 XAB2 FBL NUP43 CSNK2B BUD31 CHAF1A NDC80 TOP2A
BUB1B POLR3B CRCP RPL11 EIF4A1 RRP12 ERCC2 INTS3 NUS1 SMC2 DYNC1I2 EXOSC4 COPS6 NIFK POP5 MTBP HARS1 KIF18A RACGAP1 NEDD1 TONSL H3C15 RAD21 GEMIN5 LSM2
HSPA5 KIF23 ZMAT2 SUPT6H DNAJC17 RPS3 GTF3A ISCU CFAP298 INTS11 POLE2 FMC1-LUC7L2 DHX8 NELFB RPP40 TIMM10 NOL10 BRF2 SRBD1 PSMD4 EIF3M SMC3 DCTN6 MAD2L2 ANAPC2
SMG1 DUT PCBP1 ATP6V0B RPS27A FERMT2 EIF5 CENATAC ATP6V1G1 RPS9 DDX49 PPP4C NRDE2 CINP DDX41 NFS1 WDHD1 NOP10 INTS6 TTC27 SCAP RBBP5 SNRPC ILF3 TRIAP1
EXOSC8 COPS5 CRNKL1 MTREX CTCF PMPCA PSMD3 POLR1C FEN1 CIAO1 TUBG1 PSMB2 SAE1 PSMA7 SNRNP25 TBCA RCC1 PRC1 RPAIN POLR2G ESPL1 WDR55 CHEK1 RPS28 CHMP6
NOL9 EIF2B3 CDIPT TRAPPC1 TOMM22 IMP4 URB1 NUP205 SYF2 LTO1 ELOB PRPF38B GSPT1 SEC13 PPP1R2 CDAN1 LONP1 YJU2 ARL2 CCNA2 PPA1 ORC6 EXOSC6 NARS1 SLC7A6OS
RPS14 PKM POLR2I RPS8 CWC22 CSE1L TRAPPC4 TUBGCP2 RPL7A YARS2 FAU ZMAT5 TANGO6 RPS6 SPOUT1 WDR75 RRS1 GRPEL1 HAUS5 WARS1 DDX54 RPS17 RPL19 GNL2 NUP93
IPO11 CPSF1 SMARCB1 SF3B1 ELP3 RPL35 TOMM40 MMS19 PFDN2 SRP14 DYNC1H1 RBM8A ARMC7 BCL2L1 PSMD13 DCTN5 DNAJC9 CEBPZ OSGEP SRP54 TICRR THAP1 RPL24 NUF2 GPN2
RPS12 SLC39A7 DHPS USP36 ADAT2 U2AF1 LSM8 IMP3 KIN RRM1 SYMPK DTYMK PLK4 USPL1 PPP1R15B RPL38 TAMM41 ALDOA LETM1 GTF2B BIRC5 NUP133 CENPA RNMT RAD9A
UFD1 RPL7 ATP2A2 FOXD4 PAK1IP1 ANAPC4 NACA PSMC3 CSTF1 NDOR1 COPS4 CCT2 PSMC6 YKT6 URM1 MOCS3 PCID2 MRGBP WDR12 THOC7 MARS1 NSF TRAPPC3 U2AF2 TTK
RSL1D1 SPC24 ECD GTPBP4 RPA2 FCF1 CCT8 CDC5L EXOSC2 UBL5 EIF3I SUPV3L1 BYSL TAF6 PWP2 PMF1 RPL27A SHQ1 ATP1A1 ZNHIT2 WDR5 RBM39 CHD4 SLU7 UTP3
NUP85 PDCD11 PABPN1 RPS13 PTPMT1 PPP2CA SNRPD3 PPP1R12A LSM4 DCLRE1B CIAO2B RPS15 RFC5 DNM2 PCBP2 RTCB KANSL3 RPE DARS1 CDC40 RPL32 PRPF6 DHDDS NMD3 CLP1
PSMD11 UBTF HNRNPU HSPD1 SRP72 MCM7 MCM2 CDC6 CCNH EMC3 HNRNPC NVL COPS3 VARS1 HYOU1 HDAC3 CLTC NCAPD3 BCLAF1 PPAN UFL1 ZBTB11 CHMP5 MIS18BP1 EIF5A
SRSF11 INTS5 TARS1 TPX2 SPC25 RRP15 SNRNP27 PPIL4 ALG14 BMS1 POLE EIF3H GGPS1 ACTL6A PNKP IARS1 EIF3B RPL27 NUP62 ACTR2 TOP3A ZNHIT6 CNOT3 MED4 DDX10
RPP30 RBM17 ELP1 H2BC13 PAM16 NCAPG2 RBM19 TUBGCP3 BRIX1 SGO1 HSPE1 NRBP1 GTF2E1 EP400 GINS4 TERF2 UFM1 CPSF2 ISY1 RPF1 TAF1C CPSF3 UBA2 MED8 PPP1R8
TUBGCP4 WDR77 LSM7 LTV1 FNTB RPS18 NOC3L POLR2F NAA15 PGS1 PPP6C SUPT16H NOP2 COG3 SAP18 DIS3 OR4F4 TBCB TRRAP RPP14 BUD23 UTP20 EBNA1BP2 CHERP EXOSC5
SNRNP70 TPT1 RMP64 PGD SNU13 GINS3 HNRNPH1 EIF2B4 CHMP4B CYS1 KCMF1 UBA3 RPLP0 SCFD1 RPL6 CHCHD4 RPL26 CENPN CHMP2A TOPBP1 PMPCB VPS18 TRAIP UBE2M CTDP1
COPS8 SNAPC2 CCDC86 EIF3D TNNT2 GRB2 NPLOC4 XPO5 CTNNBL1 MIS18A EIF4E ARCN1 COPZ1 RPS25 PTPN23 RBM14 EIF1 ZNF830 SAP30BP PRPF4 RPL36 GAPDH CDC73 MED17 CDT1
WNK1 RPL3 RNPS1 MCM4 DSN1 SRSF10 MPHOSPH10 SRSF3 EIF3G ALG1 GRWD1 TUT1 EMC7 SENP6 MTOR RPS24 CAPZB PYROXD1 KRTAP5-7 POLR3F EIF6 UBE2N PCF11 COPB2 GTF3C5
CARS1 KRABD5 NOP16 PPP1R11 POLR1E SASS6 ZNF574 AKIRIN2 DHX15 NAPA SUMO2 SBNO1 ARIH1 FIP1L1 LSM3 NUP88 DCTN2 SMG6 VMA22 BOP1 POLR2K AURKA HIRA PFDN6 TRNT1
PFDN1 NAA50 NOB1 TMA16 EIF2B2 KTI12 UPF2 AATF RPLP2 INCENP RPF2 UQCRH CDC42 RPL18A GTF2H4 TRAPPC11 TRAPPC8 CCND1 FAM86B1 MSTO1 RPAP1 ECT2 GEMIN4 HEATR1 RPL31
RPS23 DDX42 GTF3C6 PI4KA PWP1 POLR1H GNB1L EIF2B1 SNRNP35 CENPK SKA3 RAD51D OIP5 SMN2 RAD51 THOC1 SEC61A1 TMEM258 PLA2G10 MRTO4 DNAAF10 RPA3 ELL WBP11 TKT
XRCC3 EXOSC10 PREB VPS33A PELO CCT5 RPN1 DMAP1 PSMC5 PPP1R10 ABCE1 CMPK1 SNRNP40 NOC4L TEDC1 ERH SMG5 SRSF1 EIF1AD RRN3 EXOSC1 INTS7 GEMIN6 KRR1 TICAM2
IK SRFBP1 ST20-MTHFS RPN2 CDCA5 BRF1 SF3B2 SPCS3 UBE2I H2BC11 TPR INTS1 EXOSC7 PKMYT1 NAE1 PES1 DDX18 GFER PTK2 NCBP1 POLR3E PRMT1 ZNF492 SFSWAP CACTIN
VPS13D BORA EPRS1 EMC1 RPRD1B CEP43 VCPIP1 MTPAP SNF8 BANF1 TARDBP KDM8 EEF1G RBMXL1 EEF1A1 ANKRD20A2P RCL1 PDAP1 SKIC8 KRI1 MED26 ZNG1B ILF2 RANGAP1 CRLS1
USP5 GPN3 UBA5 NAT10 SNRPG TSEN54 TLN1 TTC4 SART1 ESF1 CREBBP KANSL2 HINFP FBXO5 EWSR1 WDR46 DPH3 TAF7 EIF4A3 AHCTF1 AQP7 RPSA NUP107 ESS2 NUTF2
GLRX3 RPL23A C19orf53 NOL8 TUBA1C RIC1 WDR7 PRMT5 SNRPB2 TTF2 NOP9 SART3 TEX10 NCAPH2 URI1 ATL2 MCMBP INTS4 TUBGCP5 PDCD5 GET1 BDP1 GTF2A2 VPS28 ACTR8
PHB1 RPS7 GGTLC2 TERF1 YJU2B HAUS4 SACM1L HSCB SIN3A TOE1 TTI1 TEN1 PTPA HAPSTR1 ARF4 RBM28 HAUS6 ENO1 OR11H1 KRTAP4-2 RIOK2 THOC5 RAD17 UPF1 MRPL33
NLE1 SF3A3 RPL13 PLRG1 INTS8 NOL6 NSMCE3 GET3 PSMD1 IFITM3 NXF1 IPO7 NUDC EIF4G2 ELAC2 SEC16A SSU72 RUMY2 ACTR1A VHL CHTF8 ALG1L1P MNAT1 MED7 DDX51
SEM1 CMTR1 DPH1 RPTOR NPM1 CSTF3 PPP2R1A SETD1A RGPD6 MAT2A NCKAP1 AK6 VPS45 MFAP1 BAP1 TNPO3 NELFA CIAPIN1 ROMO1 RPL17 TBCD SON ARPC4 TAF5 WDR24
MRPS21 ANAPC15 PSMG3 DDX24 DDX27 PIK3C3 SNUPN EFL1 USP8 RBBP8 MED18 DDX47 OGFOD1 DDOST DICER1 CUL1 GTF2E2 UBE2C NDUFAB1 COASY IPO9 NOTCH2NLA YEATS2 MEPCE RPS27
ACTR10 USP7 RTRAF YEATS4 HEATR3 ACTB U2SURP RPL30 WDR1 TOMM20 HSF1 H2BC6 STRIP1 RAC1 ELOA3BP LINC03124 NBAS URB2 POLA2 ABCF1 AAMP KAT8 SMC4 RNF8 PTPN11
CEP131 MRPL27 TRAPPC5 DNAJC11 CHCHD1 ZNF468 CUL2 LSM11 MDM2 ALYREF MARS2 NUP214 SRRM1 WDR3 NUCLEOLIN CTR9 TTI2 AFG3L2 MLST8 PDCD6IP TBCC ATRIP CEP192 TFIP11 POLR1B
COG4 RIOK1 TMED2 POLD1 PPP1CB SMNDC1 PABPC1 PFN1 PSMD2 COPE PSMG2 AP2S1 POP1 NOL12 KRTAP10-9 RPL15 BARD1 TBC1D3B SEC63 SNAP23 MAD2L1 ELP2 ANAPC13 SEH1L SNIP1
SPDL1 RBM48 DDX21 BCAR1 DDX11 CTU2 BRAT1 XRCC5 THOC3 CRKL TXNL4B SDHD H2BC4 CNOT1 FXN PRPF40A SMC6 NMT1 RPAP2 UBE2D3 RBBP4 MBTPS1 HECTD1 DR1 GALP
CDC37 PAXBP1 NUDT4 MED22 PPIL2 NSA2 RPS21 TSEN2 GBF1 TOP1 INTS14 RBAK-RBAKDN VMA12 ANAPC1 ARGLU1 INS COX17 OTOP1 GOLGA8K TIMM22 PPP1CA C3orf38 ATP6V1H CCT6A AFG2A
DNAJA1 DPY19L2 ADSL COG2 NR2C2AP CENPP SKP1 TPI1 DOHH WDR70 DCTN4 NHLRC2 NOC2L DDX23 NSMCE1 IARS2 THG1L DHX16 NELFCD POLD2 PSMB7 NUP155 TMSB10 RPP38 TBCE
POP7 YBX1 FOXF1 CYB5B ATP6V1E1 ZBTB35 UBE2L3 RFT1 RPL28 SRPRA DPM2 ZC3H8 HCRTR1 TAF1D CENPH LCE1C LSM6 SNAPC4 NUBP2 VPS41 RPS2 NUP54 H2AC12 RPS3A DNAJA3
POLR1F ABHD11 METAP2 EP300 MYO1H HJURP SF3B6 PSMC1 TXNRD1 MED6 DCAF4 NOP14 INTS13 VMP1 CLSPN POLR3C PSMC2 DDX59 BANP FBLIM1 PNO1 GTF2H2C STRAP MVK GEMIN7
MCM10 UTP18 GOSR2 EEF2KMT RBBP6 NPIPA1 ADNP GOLGA6L1 NAA20 PAF1 DDX19A DNTTIP2 WDR48 CCDC78 SPRTN ANAPC5 PPP1R7 CEACAM6 TIMM44 SPCS2 SERBP1 ACTR6 GTF2A1 ITGAV RPL7L1
LAMTOR3 PHB2 NAA25 CNOT2 TBP STX5 EIF2B5 PSMC4 SEC61G TUBE1 NPAT PSMD9 TRIM49C DOLK THAP12 CHMP3 EMC2 NUP98 BRCA2 MTRNR2L8 PRRC2A PALM2AKAP2 ZNG1C CENPT SETDB1
NCAPD2 PPP2R3C CDK11A KLHL11 MED9 CCDC174 METTL14 HNRNPM H2AX OLFML3 EXOSC9 GTF3C1 SRP19 ZBTB17 ZFP36L1 MCM6 NPEPPS ZFP69B RTF2 RPS5 NUFIP1 KATNB1 CCNK ZNF253 ADRM1
STARD7 EXOSC3 MRE11 DDX5 HNRNPR OR1E2 ZNF816-ZNF321P RPL34 ZNF559 IPO13 ANKRD11 CPSF6 HLA-C PRELID3B CRIPTO ALG8 FDPS EEF1B2 TARS2 IFITM2 HNRNPCL1 RBM42 CCDC59 FNTA ATP5MF
PSMB1 OSTC DIMT1 POLR2H TIPIN DNAJC8 MED28 AQR POU5F1B ADAT3 SRD5A3 SARNP MDM4 EARS2 RPLP1 CCNB1 SDHAF1 LARS1 PGAM1 UBC PALB2 SRCAP SEC62 CFL1 H2AC20
UCN SAP130 TBL3 TP53RK LSG1 RARS1 RTTN CPNE7 RRP9 MRPL21 EXOC5 ISG20L2 NFYC STX18 RNF4 PPIH RPP25L MT2A RCC1L VPS51 NELFE MCM3AP GTF3C4 E2F6 GARS1
CYCS SUGP1 TTC1 ZNF217 VEZT NOLC1 METTL3 GSDMA POTEG PPY ZRANB2 EXOC3 GMPPB BNIP1 PPIL1 SUGT1 RAB18 SRSF6 EIF2S2 DENR EFTUD2 MRPL14 TIMM13 COPS2 WAC
ATP6V1D USP39 CTDNEP1 TAF1B BRD2 LENG8 ATP5F1E UBA6 H3C13 ZMYND8 HNRNPA2B1 SETD2 MRPL57 CACNB3 DDX1 KDM2A CHMP7 SRP9 NOS1AP HMGA1 RHOQ CWF19L2 PNN NDC1 LIMS1
RRP1 CFAP20 PYM1 NHP2 DCTN3 CFDP1 ISCA2 AGAP5 INTS12 TRMT61A NUP58 PFDN5 EIF4B STON1-GTF2A1L ZNF207 BUD13 MIS12 SPNS1 PPME1 CHORDC1 BRCA1 DNM1L POLR1G MRPL49 COX19
UTP25 MRPS23 NFYB BIRC6 FDXR PDCD6 GTF3C3 RARS2 RPL36AL FTSJ3 CYB5R4 PSTK SPDYE2 SLC35B1 ATP6V1C1 PHF12 GTF2H1 TEDC2 KLF7 MRPL43 EPN3 SSBP3 CHTF18 DPM3 HSPA8
SET PTBP1 RNF40 CTBP2 LSM10 YAE1 NRF1 VRK1 RTF1 AHCY RPL29 RAD51C TRMT6 MYBBP1A MRPL53 OR4K1 PDCD7 NOPCHAP1 CENPE FRG2 PSMG1 PHAX HSD17B12 WDR83 POLR3D
YY1 CNN2 PSMD12 TFRC SPTLC1 CADM4 MRPL45 HSPA9 NCAPH NAGLU STXBP1 C1D SLX9 HGS SPTSSA NDE1 TSLIG3B KNL1 RRP7A NUP160 AGAP6 FNBP4 AP2M1 ATF4 TFAP4
ICE1 XRCC1 DDX6 CHMP1A FOXD4L6 ATR SP2 HAUS3 UBAP1 GTF2F2 TGS1 PPARGC1B ZWINT FAM133B C1QTNF4 PPRC1 REV3L PEF1 H3C8 PRLHR HARS2 SURF6 PSAT1 KRTAP10-11 PRAMEF6
STIMATE-MUSTN1 ARPC3 WHAMM 729574 MCL1 DSCC1 FAM25G MGAT1 TPRKB PRPF3 BRK1 DBF4 SRRT RSRC2 FEM1A LCMT1 RSPH10B2 H2AZ1 LSM12 POLRMT DSCR4 ALG12 MRPL10 SLC25A10 GSTT2B
H2BC14 MAP1LC3B HNRNPL KRT17 ANAPC10 GJA3 COIL MFN2 DPH6 POLQ SMARCA4 UBXN4 ACOT4 STAT5A PDZK1IP1 NUP35 POT1 LAMTOR4 ATP5F1D NSFL1C RMI1 ZBTB12 SDC1 CSH2 PRAMEF5
GLE1 SPATA31A6 ACD MON2 WDR33 C19orf25 MOGS XRCC2 H2BC18 INTS15 SRP68 NSMCE4A NCOA4 CDC26 CCDC144A CTAGE9 TUBGCP6 KPNA6 ZNF24 PPIE CAPNS1 MRPL12 H2AC13 SDHC ZNHIT3
UNC45A TIAL1 TAF2 CDH5 TAF8 RINT1 MXRA7 OST4 NGDN CNIH4 SMARCE1 BCAS2 DCAF6 KLHDC8A UCHL5 SLC1A5 VCL DNAH5 VIRMA ILK NDUFS5 DHX9 ATXN7L3 RPAP3 CLDND1
UTP23 LRRC37A3 CPAMD8 ERCC3 DPPA5 PPIA UBE3D SEC61B MMP17 ANKRD49 ODR4 DHX36 SLC9B1 ZNF676 OR1D2 FARSA SLC35G6 TSEN34 SCD TM7SF2 ACIN1 PPP4R2 EXOC7 GAR1 TRMT5
USP37 INTS10 MEAK7 MRPL38 GNG13 ZCRB1 STIL HOXA11 NBPF3 MRPL36 EAF1 TELO2 NFRKB JAZF1 MCM3 FGF10 WDR86 SLC35E2A TMED9 EMC6 SGPP1 TMEM64 KNTC1 CYP4F11 EMC4
HEXIM1 FAF2 MRPS14 DERL2 WSCD2 SKAP1 UBQLN4 CA5A BAZ1B TRNP1 USP17L5 TIMM9 PRKAR1B NUBP1 ZC3H18 NAF1 PDCL NPIPB5 TIMM29 E4F1 CEP85 CCAR1 PFDN4 POP4 STAG1
COP1 BBLN BUB1 SLBP HOXD13 TBC1D16 CYP2A13 ZW10 ANKS6 TMX2 MRPL39 H2AC8 SETD5 NUCB1 MRPS7 MATK STRN MICOS10 PPP6R2 SLC3A2 ORC4 PRDM10 TNFRSF12A TWNK CAMLG
KCNJ4 CPD PIGH JMJD6 NLRP13 FBN3 TUBB1 KMT2B ARFRP1 SMC5 OR10H1 STN1 NKX2-5 DROSHA SNRNP48 TREML2 TSPYL5 TMEM184A COX15 ARL4D RPUSD3 CERCAM C16orf86 DPH2 UTP11
TUBA1B SUPT4H1 GTF3C2 EIF3J GMNN HSBP1 SPATA31G1 PDPK1 OR5K2 YJEFN3 CDK6 C6orf15 RICTOR DDN PTOV1 SOS1 METAP1 MRPL18 DNLZ TVP23C MKRN1 CPOX SLC16A5 EML2-AS1 DHFR
NOL7 DPF2

Screen: Cell-essential genes in H4
To identify gene hits at an FDR < 0.05, ORCS estimated FDRs for the CERES Avana dataset using customized gold-standard positive and negative sets of genes. The custom positive set included genes essential in at least 90% of cell lines in both the CERES Avana dataset (PMID:29083409) and the 10 lines included in Bertomeu et al. (PMID:29038160). The custom negative set included genes essential in zero cell lines from one of the two datasets and in <=10% of the other dataset.
Cells: H4 (Glioma Cell Line)
Setup: Timecourse, 21 Days
Phenotype: cell proliferation
